Organism: Homo sapiens
Source: Harmonizome dataset LINCS L1000 CMAP Chemical Perturbation Consensus Signatures
Set type: small molecule perturbation
Association: gene-small molecule associations by differential expression of gene following small molecule perturbation
Measurement: gene expression by L1000 assay

Increased expression (1):
XIC

Decreased expression (1):
- RXYLT1 (ribitol xylosyltransferase 1)

Set: ML-179
